Gene list: TP53INP2
Species: Homo sapiens
Database: Enrichr library LINCS L1000 CRISPR KO Consensus Sigs
Set type: genes differentially expressed after knockdown, knockout, mutation or overexpression of the named gene
Resource: https://maayanlab.cloud/sigcom-lincs/#/Download

Up-regulated or higher (249):
FBLN5, CHMP6, SELL, MMP9, AEBP1, ACP5, NEK2, BIRC5, CSTA, RPS6KC1, CEACAM6, PDE4B, TM4SF4, GJA1, NUDT11, STEAP1, GREM1, COL6A2, GCNT3, JCHAIN, TSPAN8, PLBD1, LMCD1, CXCL12, TFAP2C,
SERPINB9, CFH, ALDH5A1, LCK, CD3E, MICU2, SERPINB1, CEACAM5, THBS2, FEZ1, ALDH3A1, DCN, CTSK, GALNT12, ABHD10, CPVL, ADAM12, TARP, TAPBPL, NPRL2, NKX3-1, ITK, ANXA1, IL2RG, LTF,
S100A8, CD3D, CYBB, CYP1B1, PRDX4, S100A7, SERPINB4, GALC, TCTN1, IL13RA2, RNASE6, IL2RB, C1S, RNF144A, ELF3, CRISPLD2, PRIM1, FXYD3, AKR1B10, SELENBP1, PSMB9, CD247, RSAD2, PIP, NEBL,
RHOT1, SLC1A1, SPON2, THY1, SLC4A4, GALNT10, CFI, MAGEA3, BANK1, GALNT1, PI3, KLRK1, HS3ST1, ARHGAP6, SPINT2, SERPINE2, GPR65, MUC5B, PRKACB, TNFSF13, HPF1, TMEM38B, CDCA4, HEPH, KLRB1,
PRF1, LAGE3, AGR2, CRISP3, COL6A3, TFPI, GSTA4, SPCS3, ANXA10, TSPAN13, TCN1, SPARCL1, EIF5A, TFF1, GSDMB, EGR3, TRIB2, HSD17B8, KANK2, CDH11, CLEC7A, MMP7, HOPX, LSP1, CLEC4A,
SERPINB5, ID4, MXRA7, SORL1, CSGALNACT1, LY6D, MYBPC1, MAGEA6, FGL2, CASP10, LACTB2, HBB, PLAAT4, AGA, NFATC3, ETNK1, CSF2RB, TMEM106B, ATP2A3, CDC20, AQP3, ACE2, TNFAIP2, S100A9, AKR7A3,
EGR2, CTSW, GZMA, S100P, LYZ, FCN1, NTRK2, JMJD6, ISLR, DCXR, TMX4, CXCL5, BCL11B, OLFML1, IGSF6, HPGD, IL18RAP, ALCAM, GZMK, PTP4A2, LMO4, GALNT3, PDZK1IP1, CD300A, HOXA10,
ADO, RNF187, CALML5, IGFBP4, FYB1, SERPINB3, CBR3, KRT1, KLRD1, HAX1, IL1RN, STAT4, AKR7A2, S100A12, KIFAP3, NLRP2, MNDA, MAPKAPK3, FABP7, BGN, WWOX, VCAM1, GLOD4, PALLD, NUSAP1,
MARCKSL1, IFITM2, PIP5K1B, CD2, GAS1, ALOX5AP, GPR171, MMP12, DPYSL3, GNLY, FCGBP, DLGAP5, CLCN3, ADAT1, ABCA8, CDH3, PSIP1, TMSB15A, PUF60, OLFM4, SCYL3, CEMIP, ECM2, DRC9, LCN2,
ADA2, SORD, BTN3A2, IGFBP5, DHCR24, TSNAX, PLGRKT, KAT2B, EEF1A2, EIF2AK1, NPL, EIF4EBP1, BICC1, AMD1, C1R, TOR3A, AIF1, PBX1, FCGR3B, RBM3, IFI35, HOXC6, GZMB, PPP3CA

Down-regulated or lower (249):
ABCA1, ABCG1, ABLIM3, ADAM10, ADCY1, ADGRF5, ADH1B, AHSG, AKR1C1, AKR1C2, ALB, ALDH3A2, ALDH8A1, AMBP, AMOTL2, ANGPT2, ANGPTL4, ANKRD12, APOA2, APOB, APOC3, AREG, ARHGAP29, ASAP2, ASCL1,
ATP1A2, ATP5ME, BAG3, BASP1, BCAM, BCAR3, BCAT1, BEX1, BEX4, BIK, BLNK, BMP2, BRD2, BTG1, BTG2, BTG3, CA12, CACNA2D2, CADM1, CALCA, CARD10, CAVIN2, CBX1, CBX6, CD55,
CD9, CDV3, CES1, CGA, CHD7, CITED2, CLEC2B, CLSTN2, CLU, COL4A5, CPB1, CPM, CREB3L2, CSNK1E, CXADR, CYP4B1, DACH1, DEFB1, DHRS2, DNAJA1, DOCK9, EDN1, EHD4, EIF3A, EIF5B,
EMP1, EPAS1, ERBB4, ESR1, ETS1, FABP4, FBN2, FGA, FGG, FILIP1L, FLRT3, FN1, FNDC3B, FOXF1, FRMD4A, FRMD4B, FRY, GAB2, GADD45B, GALNT14, GAPDH, GNAS, GPC3, GPX3, GRB2,
GRK2, HACD3, HIP1, HMG20B, HOXB2, HOXD1, HP, HSPA1A, HSPE1, ID1, ID2, IL6ST, INPP1, IPO13, IRX5, ITGA2, ITGB1BP1, JMJD1C, KANK1, KHDRBS3, KIF1A, KIF5B, KMT5B, KRT18, L1CAM,
LEPROT, LMAN1, LMO3, LOX, LPL, LRP8, MBP, MDM2, MECOM, MEF2C, MEIS1, MGAT4B, MGLL, MRPL18, MRPS16, MSN, MT1E, MTUS1, MVP, MYC, MYO6, NAV2, NDRG1, NFKBIA, NPR1,
NR4A2, NVL, ORM1, PAEP, PAX5, PBX3, PCM1, PCP4, PDE2A, PEG10, PERP, PHACTR2, PIEZO2, PIK3C2A, PLK2, PMAIP1, PNN, PODXL, PPL, PPP1R1A, PPP4R3A, PRKAR2B, PTPRK, PUM1, RAB11FIP1,
RAI2, RASGRP3, RBP4, RELN, RGCC, RGS13, RIMS2, RRBP1, RSF1, RTN4, SCAF8, SCGB2A1, SDC2, SENP6, SERPINA3, SERPINA5, SERPINB2, SGCE, SGK1, SHB, SIRT3, SLC26A2, SLC38A1, SLC43A3, SLC75A1,
SLIT2, SNAP25, SNCA, SNX11, SPINK1, SPON1, SPRY1, SPSB1, SRSF10, SST, STAP2, STC1, SWAP70, SYBU, SYNJ2, SYT17, TBC1D8, TCF4, TEK, TENT5A, TES, TESK1, TFPI2, TGFBR2, TGIF2,
TIMM22, TIMP3, TM4SF1, TMPRSS3, TNFAIP3, TNNT1, TOB1, TP53BP2, TSPAN12, UBR5, UCHL1, UCP2, UGT2B17, USP47, USP7, UVRAG, VIM, WSB1, YBX1, ZBTB38, ZC3H7A, ZNF331, ZNF43, ZNF91
